Organism: Mus musculus
Source: Enrichr library RNAseq Automatic GEO Signatures Mouse
Set type: genes differentially expressed between conditions of a GEO RNA-seq study

Up-regulated or higher (250):
Tenm4, Tbx3, Mobp, Ret, Rps8-ps4, Wnt8b, Gabra4, Sdk2, Gm6142, Ppp1r3a, Fat3, Clstn3, Meis2, Kcnip2, Npy2r, Slit3, Cd37, Nav3, Lrat, Pik3ap1, 2510009E07Rik, Add2, Nipal4, Eno1, Abca1,
Gm43802, Tanc2, Gm45208, Gm9755, Muc4, Dnah8, Tgfb2, Gpr157, Dmbt1, Rmdn2, Gm11735, Inpp4b, Cdh4, Ryr1, Tmem150c, Met, Ptch1, Plcxd2, Mt1, Zfp503, Inhbb, Gm13378, Podn, Cadm1, Gm10548,
Chrm3, Igfals, Islr, Wipf3, H60b, Dcaf12l1, 6430548M08Rik, Rdh9, Neb, Bglap2, Ttc39c, Hs3st3a1, RP23-328F3.4, H6pd, Dner, Flt4, Acp3, Gm10335, Vnn1, Cd34, Grin2a, Golgb1, Mdga2, Sphk1, Gvin-ps2,
Jcad, Cfh, Dennd1c, Cfi, Slc41a1, Prkcq, Slc18a1, Pdp2, Pald1, Gm19791, Gjc2, Tarm1, Mme, Tent5c, Prox1, Alb, Cbln2, Ubxn10, Pdzrn3, Cacna1h, Ppp1r14c, Col15a1, Mptx2, Pkd2l1, Plp1,
Plcb1, Crym, Gstm1, Papss2, Kcnj2, Pex5l, B4galnt2, Isoc2b, Prkar1b, Aplnr, Nhsl2, Dchs2, Tesc, Tubb4a, Lyz1, Sntb1, Sptbn2, Thbs1, Gm2539, Inhba, Mtus2, Cd200r2, Pdgfrl, Gabrb1, Slc7a11,
Myrf, Fzd10, Slc16a12, Kmt2d, Adra2a, Klhdc7a, Zbtb20, Ccl21a, Macroh2a2, Gm11430, Hoxb2, AC149090.1, Shisa4, Sidt1, Amotl1, Dtna, Sbspon, Tmem45a, Pdgfc, Igsf23, Podxl2, Tafa5, Hsd17b3, Cdh5, Epha7,
Pcdh7, Mmrn1, Ttr, Prex2, Cpxm2, Fam222a, Siral2, Enpp2, Adcy1, Scd1, Unc5c, Pyroxd2, Cd59a, Gsdma, Tmem44, Igfbp3, Pgk1-rs7, Pgd, Sh3bgr, Gm4204, Tfpi2, Shisa7, Adamts17, Rab6b, Dkk3,
H4c9, Cldn5, Vwf, Nrxn1, Gm17132, Gm11978, Podxl, Herc2, Foxc2, Gfod1, Adgrl1, St6galnac1, Col20a1, Gm17131, Tie1, Gm12573, Rps2, Clstn1, Angptl8, Foxl1, Cd200r3, Ano5, Cdyl2, Slc6a17, Cd200,
C1qtnf12, Tet1, Kcnb2, Gpr158, Hmga1, Rragb, Echdc2, Arsj, Abcb9, Ccdc85a, Plxna2, Slc1a7, Pcdhb7, Pid1, Rinl, Itpripl2, Slc6a13, Ttbk1, St8sia2, Kcnmb4, Slco5a1, Cpne5, Hesx1, Tmem200a, Sec14l4,
Grap, Kcnk10, Slc4a5, Ccl24, Tgfbr3, Rab39b, Cacna1c, Impdh2-ps, Gpm6b, Lepr, Prr15, Ackr5, Bend7, Zfhx3, Sobp, Trnp1, Nat8, Mybpc1, Sox11, C920009B18Rik, Hydin, Apcdd1, Rasgrp3, Atrn, Kif26a

Down-regulated or lower (250):
Ap1ar, Ier3, Ecd, Slc35e4, Rps2-ps10, Rgn, Igkv19-93, Pla2g4a, Itpkc, Rras2, Ndel1, Gm20482, Pkp2, Nptx2, Apol7c, Ccna2, Tfeb, Tagln2, Tmigd1, Lif, Dact3, Ighv3-1, Atg101, Fra10ac1, Samd1,
Erf, Mettl23, Dhx32, Raet1e, Paics, Vcp-rs, Zfp395, Anxa8, Lemd1, Hoxa10, Atp6v0c-ps2, Inava, Zfp57, Tmod4, Rab3b, Spidr, Hmga1b, Mei4, RP24-77E13.4, Ipp, Nup62, Dhrs1, Igkv4-68, Tamalin, Gm10045,
Igkv12-44, Efnb3, Krt27, Wfdc1, Msln, Phlda2, Arhgef1, Ezr, Nox1, Ephb3, Rnf225, Fut9, Slc27a2, Apol10a, Bhlhe40, Errfi1, 2810047C21Rik1, Gm8615, Srsf2, Hbegf, Fosl1, Igkv6-14, Rpl35a-ps2, Gm19680, Sclt1,
Exosc6, Bcl7c, Igkv12-46, Ckb, Pcna, Gm42420, Pcdhgb5, Miga1, Hs3st5, Gm8216, Rpl35a-ps4, Cavin3, Atf3, Txndc16, Bik, Igkv8-27, Tbc1d23, Abo, Rgcc, Cdca7l, Anxa3, Tmem43, Rpl35a-ps3, Trpm5, F3,
Psmb7, AK157302, Ccnyl1, Tgm3, Mslnl, Mapk11, Eno1b, Tuba4a, Cphx1, Aqp8, B4galnt3, Flrt3, Acot9, Mmel1, Paox, Radx, Dock11, Plk2, Gadd45b, Zfp575, Niban2, Sfn, Lsm8, Mpzl3, Mnx1,
Lurap1l, Usp46, Rps3a1, Pdzd7, Dennd1a, Scel, Ighv5-9-1, Efna5, Pmp22, Ybx3, Rpl35a-ps6, Gvin-ps4, Gm7862, Me2, Plaur, Sorbs3, Egr1, Slc16a1, Dpp4, Tnip3, Tlcd2, Trpc1, Smim8, Ntf5, Hoxd13,
Tuft1, Adgrg1, Gm44503, Tagln3, RP23-179K7.3, Me3, Tuba1b, Exosc9, Trib1, Ppat, Trpv1, Apobec1, Igkv3-7, Dctn3, Tyro3, Gjb3, Etv4, Ighv1-22, Adgrl2, Smox, Cdc42ep5, Krt18, Pgap2, Cetn4, Dusp6,
Gm5855, Fos, Arl3, Pip5k1b, Pir, Bok, Igkv6-25, Eps8l1, Dnajb6-ps, Acadl, Gm10243, Anxa1, Unc119, Prss8, Sft2d1rt, Igkv4-74, Pafah1b3, Nr4a1, Igkv6-20, Nectin2, Ak4, N4bp3, Smim33, Smpdl3b, Areg,
Krt36, Pitpnm3, Pard6b, Sgms2, Gm8540, Ier2, Clic6, Acot1, Xaf1, Ighv4-2, Mep1b, Gm29094, Rpp25l, Tnfrsf12a, Mcm6, Sulf2, Fads6, Cldn9, Gm4735, Alcam, Rab15, Rnf157, Ube2s, Txndc12, Sir2l1,
Etfbkmt, Krt84, Rpe65, Rnps1-ps, Cdca7, Kpna2, Ripk4, Haus4, St6galnac4, Emp1, Fosb, Rbm38, Hopx, Cdca4, Atp12a, Nod2, Plk3, Cnbd2, Il1rn, Entrep1, Efna4, Sh3pxd2b, Hibadh, S100a13, Map7

Set: Mir-34A Iec Deficient P53 GSE99452 1
Study: GSE99452
